Organism: Homo sapiens
Source: Enrichr library Proteomics Drug Atlas 2023
Set type: proteins whose abundance changes after treatment with a compound
Resource: https://www.nature.com/articles/s41587-022-01539-0

Up-regulated or higher (143):
- UBE2R2 (ubiquitin conjugating enzyme E2 R2)
- WASF3 (WASP family member 3)
- NOP10 (NOP10 ribonucleoprotein)
- NUDT4 (nudix hydrolase 4)
- SSU72 (SSU72 homolog, RNA polymerase II CTD phosphatase)
- PCSK5 (proprotein convertase subtilisin/kexin type 5)
- CEP63 (centrosomal protein 63)
- MINDY4 (MINDY lysine 48 deubiquitinase 4)
- ABTB1 (ankyrin repeat and BTB domain containing 1)
- LYST (lysosomal trafficking regulator)
- UBE2A (ubiquitin conjugating enzyme E2 A)
- BLOC1S6 (biogenesis of lysosomal organelles complex 1 subunit 6)
- RCHY1 (ring finger and CHY zinc finger domain containing 1)
- DZIP3 (DAZ interacting zinc finger protein 3)
- TOX2 (TOX high mobility group box family member 2)
- ZNF780A (zinc finger protein 780A)
- VHL (von Hippel-Lindau tumor suppressor)
- POLR3H (RNA polymerase III subunit H)
- AKT1S1 (AKT1 substrate 1)
- COMMD3 (COMM domain containing 3)
- ID1 (inhibitor of DNA binding 1)
- RPL36A (ribosomal protein L36a)
- DESI1 (desumoylating isopeptidase 1)
- EHF (ETS homologous factor)
- PRRX2 (paired related homeobox 2)
- FCF1 (FCF1 rRNA-processing protein)
- ZNF670 (zinc finger protein 670)
- RNASEH2C (ribonuclease H2 subunit C)
- GINS4 (GINS complex subunit 4)
- CCNYL1 (cyclin Y like 1)
- SMPD1 (sphingomyelin phosphodiesterase 1)
- H1-2 (H1.2 linker histone, cluster member)
- UBE2C (ubiquitin conjugating enzyme E2 C)
- SPC24 (SPC24 component of NDC80 kinetochore complex)
- MAPKAPK3 (MAPK activated protein kinase 3)
- UBE3D (ubiquitin protein ligase E3D)
- VIM (vimentin)
- NIPA2 (NIPA magnesium transporter 2)
- AP5S1 (adaptor related protein complex 5 subunit sigma 1)
- BHLHA15 (basic helix-loop-helix family member a15)
- MRM1 (mitochondrial rRNA methyltransferase 1)
- FNTA (farnesyltransferase, CAAX box, subunit alpha)
- NTHL1 (nth like DNA glycosylase 1)
- SOX4 (SRY-box transcription factor 4)
- CARD19 (caspase recruitment domain family member 19)
- DNAAF2 (dynein axonemal assembly factor 2)
- PRODH (proline dehydrogenase 1)
- XPNPEP3 (X-prolyl aminopeptidase 3)
- ZNRF2 (zinc and ring finger 2)
- CD58 (CD58 molecule)
- RPL27 (ribosomal protein L27)
- ZCCHC10 (zinc finger CCHC-type containing 10)
- FBXW7 (F-box and WD repeat domain containing 7)
- SAXO6 (stabilizer of axonemal microtubules 6)
- MPND (MPN domain containing)
- LAMA1 (laminin subunit alpha 1)
- PRKCH (protein kinase C eta)
- GREB1 (growth regulating estrogen receptor binding 1)
- ZFP1 (ZFP1 zinc finger protein)
- NAV2 (neuron navigator 2)
- FLCN (folliculin)
- CTIF (cap binding complex dependent translation initiation factor)
- OSCP1 (organic solute carrier partner 1)
- DOCK11 (dedicator of cytokinesis 11)
- PCLO (piccolo presynaptic cytomatrix protein)
- RCN2 (reticulocalbin 2)
- ARHGEF39 (Rho guanine nucleotide exchange factor 39)
- SYAP1 (synapse associated protein 1)
- ZC3H8 (zinc finger CCCH-type containing 8)
- SLC29A1 (solute carrier family 29 member 1 (Augustine blood group))
- SVIP (small VCP interacting protein)
- UBIAD1 (UbiA prenyltransferase domain containing 1)
- MRPL50 (mitochondrial ribosomal protein L50)
- LSM11 (LSM11, U7 small nuclear RNA associated)
- ANTKMT (adenine nucleotide translocase lysine methyltransferase)
- MOCS1 (molybdenum cofactor synthesis 1)
- NCKAP5L (NCK associated protein 5 like)
- NOP16 (NOP16 nucleolar protein)
- UBR3 (ubiquitin protein ligase E3 component n-recognin 3)
- FAM241B (family with sequence similarity 241 member B)
- COPZ1 (coat protein complex I subunit zeta 1)
- BTBD1 (BTB domain containing 1)
- METTL22 (methyltransferase 22, Kin17 lysine)
- RPL26 (ribosomal protein L26)
- RBFA (ribosome binding factor A)
- SEZ6L2 (seizure related 6 homolog like 2)
- ATF7 (activating transcription factor 7)
- KIAA1210 (KIAA1210)
- GPN2 (GPN-loop GTPase 2)
- ZNF282 (zinc finger protein 282)
- RABGGTB (Rab geranylgeranyltransferase subunit beta)
- ARHGAP19 (Rho GTPase activating protein 19)
- BOD1 (biorientation of chromosomes in cell division 1)
- TADA2A (transcriptional adaptor 2A)
- EPHA1 (EPH receptor A1)
- CDC34 (cell division cycle 34, ubiquitin conjugating enzyme)
- ZFPM1 (zinc finger protein, FOG family member 1)
- CCDC112 (coiled-coil domain containing 112)
- DEAF1 (DEAF1 transcription factor)
- HINFP (histone H4 transcription factor)
- GRK5 (G protein-coupled receptor kinase 5)
- PPP3R1 (protein phosphatase 3 regulatory subunit B, alpha)
- UBE2D3 (ubiquitin conjugating enzyme E2 D3)
- ABCA13 (ATP binding cassette subfamily A member 13)
- CYBA (cytochrome b-245 alpha chain)
- SCNN1A (sodium channel epithelial 1 subunit alpha)
- RPS3A (ribosomal protein S3A)
- DTWD2 (DTW motif tRNA-uridine aminocarboxypropyltransferase 2)
- SEPTIN7 (septin 7)
- CCDC57 (coiled-coil domain containing 57)
- ST6GAL1 (ST6 beta-galactoside alpha-2,6-sialyltransferase 1)
- GID8 (GID complex subunit 8 homolog)
- ZNF275 (zinc finger protein 275)
- DES (desmin)
- FBXW4 (F-box and WD repeat domain containing 4)
- F2RL1 (F2R like trypsin receptor 1)
- RGN (regucalcin)
- MKX (mohawk homeobox)
- ABHD18 (abhydrolase domain containing 18)
- LMTK2 (lemur tail kinase 2)
- SAMD9 (sterile alpha motif domain containing 9)
- POP4 (POP4 ribonuclease P/MRP subunit)
- CREG1 (cellular repressor of E1A stimulated genes 1)
- ENO1 (enolase 1)
- FGFBP1 (fibroblast growth factor binding protein 1)
- E2F8 (E2F transcription factor 8)
- RPUSD4 (RNA pseudouridine synthase D4)
- IFT22 (intraflagellar transport 22)
- PES1 (pescadillo ribosomal biogenesis factor 1)
- FBXL6 (F-box and leucine rich repeat protein 6)
- SPOP (speckle type BTB/POZ protein)
- SCFD2 (sec1 family domain containing 2)
- TIMM8A (translocase of inner mitochondrial membrane 8A)
- IFT70B (intraflagellar transport 70B)
- ZNF227 (zinc finger protein 227)
- SORT1 (sortilin 1)
- ZNF296 (zinc finger protein 296)
- BTBD10 (BTB domain containing 10)
- ARHGAP28 (Rho GTPase activating protein 28)
- ARL2BP (ARF like GTPase 2 binding protein)
- FAM177A1 (family with sequence similarity 177 member A1)
- ASNSD1 (asparagine synthetase domain containing 1)
- BBS9 (Bardet-Biedl syndrome 9)

Down-regulated or lower (143):
SGSM3, ABHD2, PSIP1, SLC6A6, SPPL2A, SLC25A40, TMEM39A, LTBP1, CELSR1, IGFN1, TRIM29, SLC23A2, TNFSF9, MEX3C, CNOT7, HAL, ECM1, UBE2G2, RAB43, CD63, FGB, BLOC1S3, VSIG10, F2R, KMT5C,
SERINC1, ST3GAL4, RAB26, PHLDB3, PLSCR3, CDS1, CEP295, IFITM3, CNTRL, TSC22D4, GAB1, KCNK5, COL5A1, PLEKHG1, TAF10, TMEM135, PMF1, INPP5E, APOB, TTC39A, TMEM260, SLC16A6, ZNF776, PML, CDKN1B,
MT2A, SOX6, ACTBL2, IL17RA, HOMEZ, KCTD18, MT1X, RAB28, TMEM129, PTTG1IP, ANKRD36, AP1S2, ARAP2, C1QTNF3, NHLRC3, SAP30L, PIP, DRC4, COL13A1, P2RX4, PFKFB2, NCOA4, EMP3, NR4A1, FOSL1,
ANKEF1, FN1, STK16, WWC2, BAIAP3, ALDH1A1, CACNA1E, AGPAT2, PCMTD1, BTBD3, WIPI1, NR1D2, DBNL, PHF1, PTPN9, SRD5A3, SUPT3H, TATDN2, ADCK1, ADCY6, LMLN, ATP9A, SLC4A3, SIRAL1, CEP112,
ARHGEF4, RILPL2, CRISPLD2, RHBDD2, GRID1, PSAP, BTN2A1, SLC61A1, ABHD3, MLLT6, MCRIP2, TMEM179B, ZNF76, BRD10, ZNF33A, GGT1, PPP1R15A, BAHCC1, USP31, CALHM2, IL13RA1, FHIT, SLC71A2, TUBAL3, INHBA,
PITPNC1, TIMP1, LRP10, NPTXR, LPCAT3, RALGPS2, ENC1, POF1B, FBXW2, FGFR4, MYH15, CR2, MFGE8, SNRPC, MRPS18C, ATP9B, ADSS1, ITPRIPL1

Set: Sitaxsentan
